Gene set: ZK-756326
Species: Homo sapiens
Database: Enrichr library LINCS L1000 Chem Pert Consensus Sigs
Set type: genes differentially expressed after treatment with a drug or compound
Resource: https://maayanlab.cloud/sigcom-lincs/#/Download

Up-regulated or higher (250):
ACAN, ADD3, ADM, AEBP1, ALDH5A1, ANGPTL2, ANK2, ANKMY2, ANP32E, AR, ARHGAP25, ARL6IP1, ATP1A2, ATP8B1, BCL2A1, BMP2, BZW2, CAMP, CAPRIN2, CCN1, CCN2, CD200, CD320, CD9, CDC20,
CDC25A, CDH1, CDK14, CHAC1, CIAO3, CIAPIN1, CIDEA, CISH, CLDN10, CLU, CNPY3, CNTN1, COL11A1, COL16A1, COL8A2, CPE, CRISP3, CSRP1, CSRP2, CSTA, CTNNB1, CTSK, CXCL12, CXCL14, CYTL1,
DACT1, DDR2, DDX47, DEK, DLC1, DLD, DLK1, DMD, DNM1L, DNMT3B, DNTT, DSP, DTL, ECM1, EDNRA, EIF1AX, EIF4E, EPHA3, EPS15, ESR1, EYA2, FABP5, FANCL, FBXW12, FEN1,
FERMT1, FGF1, FGFR1, FKBP1B, FKBP3, FST, FXYD1, FZD10, G0S2, G3BP1, GAS7, GCA, GINS1, GINS2, GNG11, GPM6B, GPNMB, GRAMD1C, GSTM5, GYPC, GZMB, HAUS2, HELLS, HMGB2, HNRNPA1,
HOXC10, HSPA2, IARS2, IGF2BP3, IGFBP6, IGLL1, IKZF1, IL17RB, ISLR, ISOC1, ITM2B, JCHAIN, KCNK12, KCNMB4, KIT, KRT14, KRT15, KRT5, LEF1, LGALS9, LMO4, LOXL2, LPAR1, LRRC17, LTBP1,
LTF, LYZ, MAGEA1, MAGEA12, MAGEA3, MAGEA6, MAP1A, MATN2, MCM5, MECOM, MEIS2, METTL1, MFAP3L, MGA, MID1, MMP7, MMP9, MOXD1, MPP1, MTCL1, MTERF3, MTUS1, MXRA5, MXRA8, MYBL1,
MYOC, NASP, NCALD, NCOA2, NGDN, NOC3L, NPIPB3, NUDCD3, NUP62, OGN, PAK1IP1, PARP2, PCNA, PCOLCE, PCP4, PDGFD, PDGFRA, PDGFRL, PDHA1, PDLIM4, PFKFB3, PFKL, PKP2, PLEKHA5, POLR1B,
PPARD, PPM1B, PRF1, PROM1, PRPS2, PTN, PUF60, PUM3, PXDN, QPCT, RAB11FIP2, RAMP1, RCAN1, RCL1, RELN, RFC3, RFC5, RFTN1, RGS16, RLF, RNASET2, RRBP1, RRS1, S100A8, SAMD4A,
SCG5, SCGB1D2, SCGB2A1, SCGB2A2, SEH1L, SFRP1, SLC25A13, SLC2A1, SLC35E3, SLC7A5, SMC1A, SMC5, SMS, SNCAIP, SORL1, SOX10, SPRY2, SPRY4, SSPN, STK39, TCF7, TERF1, TFF3, THBS4, THUMPD1,
THY1, TM9SF3, TMT1A, TNS3, TOX, TP63, TRH, TRIT1, TSPAN13, TUBB2B, TWIST1, UBQLN2, UNG, VDAC3, WDR3, WDR43, WWP2, XPO7, YARS2, ZC2HC1A, ZNF160, ZNF423, ZNF544, ZNF586, ZSCAN18

Down-regulated or lower (247):
PTS, KLF4, EPS8, CALCRL, TYMP, CDKN1C, MVP, YBX3, AKAP7, CDKN1A, PSMA6, NAPA, CDC25B, OAS1, S100A10, DSTN, RPL15, CPB1, GSTA1, KIF5B, E2F2, PAK1, FABP1, P4HB, PLAC8,
STX1A, FLNB, PLAAT3, FBP1, RAP2A, RNF167, IFI44, CPVL, NRP1, FN1, GOLT1B, BTG3, SCAMP1, MGST3, YIPF5, RPRD1A, BASP1, ME2, FMO3, AAMDC, SOX11, MS4A3, BST2, CHMP2A, CA2,
SLC7A7, RNH1, S100P, KIF20A, COX17, SERPINB2, HIPK3, NTS, SNRPG, ACTC1, CERS2, ACTB, SEC16A, MYO6, PDZK1IP1, GNA13, SCARB2, SUCLG2, MAOA, GADD45G, COXFA4, TM4SF4, GNS, SRC, CLIC4,
CDA, AREG, RPL35A, ANXA4, CFB, SCD, UQCR11, TMOD3, CST3, IRX5, CD46, EDEM1, UBL5, BIK, SGPP1, KRT20, COX5B, SLC1A1, HNMT, SFTPD, MRPS16, CCNI, GABRE, RSF1, COX7B,
JMJD6, PSMD2, SQSTM1, PI3, CD55, NR2F2, ENPEP, TBL1X, ISG15, CLNS1A, LAMP3, PTP4A1, NR4A2, RNASE6, ENC1, TNFSF9, AKR1B10, GOLGA2, IFI44L, RPL35, ZSWIM8, UCP2, TCN1, MAP3K2, PEG3,
ELAVL1, CPD, NHERF1, FIS1, MGAM, RPL36, CEACAM6, PTX3, CHP1, ORC1, LIPG, HMOX1, SCYL2, COX7A2, NETO2, FTL, TNFSF10, PTBP3, STX3, TNIK, FXYD2, BEX1, SH3GLB2, TNNC1, ORMDL2,
AKR1C3, PIEZO2, CRK, MALL, TMEM59, HTATIP2, PCSK6, MEX3D, DDX3Y, LSM5, SST, TNC, CYB5A, UBA52, ATF7IP, GPRC5A, TMEM126B, NEU1, GASK1B, AQP3, NMD3, OAS2, SAMHD1, FOXA1, TNNT1,
SSR4, GNAS, AHNAK, LMAN1, CCK, MMP3, NAXD, ACE2, ALCAM, SQOR, MS4A4A, ZMAT3, EXOC5, TGFBR2, EPAS1, ATP6V0E1, DYNLRB1, SIDT1, ARF4, DEFB1, CLSTN2, SLC3A1, EIF1, ARHGEF3, TGM2,
AKR1C2, MRPL33, ANXA5, CCR2, NT5DC2, TM4SF1, NPY1R, CYCS, TBC1D8, EFNA1, RC3H2, F5, EIF1AY, SERPINA3, PLEKHA1, MAFB, CEACAM1, TBC1D9, GAB2, ATP6V1G1, CLIC3, TXNDC9, ATP5PD, NPTX2, PLAAT4,
PIEZO1, SPINK1, TMEM258, SLC9D1, TOX3, TMSB15A, TIMM8B, SPAG9, CAPN2, JPT1, PLSCR3, VPS28, TLR4, PTPRG, DNAJB9, GOLM1, CRABP2, SERF2, RPS27L, DAPK1, BTG1, RAB5IF
